# NFE2L2 KO MOUSE GSE18344 CREEDSID GENE 962 DOWN

Organism: Mus musculus (genes given as human orthologs)
Source: ChEA3 benchmark signatures
Content: genes that go down after a single transcription factor is knocked out, knocked down or overexpressed (GEO study)

Genes (214):
CLEC4D, GCLC, GSTM1, SLC5A3, GP2, GSTA3, PTPRC, AOC1, LYVE1, ACSM1, FLI1, AGRP, CR2, HSH2D, IRF7, TRIM5, MS4A1, ABCC4, PLA2G4B, GDPD2, KCNJ10, NFE2L2, ORM2, CBR3, GPX2,
PTPRCAP, DNAI3, MEIG1, LY6D, SAA1, SLC2A1, KRT85, CTSW, GRP, IL22RA2, GSTM2, GZMA, ADH7, PFDN2, ELF5, SLC23A2, GGT1, NCR1, IL2RB, SAMD12, IFI44, TMEM106C, S1PR5, OAS2, GSTA2,
IKBKG, TENT5C, SLC4A1, KCNK2, TXNRD1, CD8B, PON1, BNIPL, SLC39A4, MGST2, MDH1B, CCR6, ABCC1, RSAD2, TUBB1, THNSL2, LRGUK, ITGB6, FETUB, IDH1, SLC25A12, GLO1, CLEC3B, TLCD2, GSTO1,
SNCA, ALAS2, TREML4, LYPD6B, GSTM3, TALDO1, CEP70, SCGB3A1, BPIFB1, LYPD2, ERCC6, SPIB, APLNR, MARCO, CFAP53, GZMB, NQO1, HPN, TNN, SLC11A1, BPIFA1, FABP1, MZB1, GSS, ENTPD5,
EFCAB10, MEST, CLEC4E, SLC48A1, SERPIND1, GSTA4, PLA2G2D, CWC22, MCOLN2, HEPACAM, RPRML, TNFRSF13C, ADI1, LAMA1, SERPINA10, BLVRB, TMEM71, HMOX1, GCLM, CEP135, GPR174, ABCB6, ALDH3A1, CXCL5, TMEM117,
CYP1A1, OSGIN1, PTPRJ, ACOX2, ZBED6, CREG1, BBOF1, DBP, IRAG2, FADS2, GSTA1, UGT1A10, SAA2, PADI4, FAT3, CLEC1B, CFAP52, TMEM232, GYPA, NKX2-1, ITLN1, PPBP, MMP19, CSF3R, CD79A,
PGD, CCL5, NUDT11, SLITRK6, IL36G, SPTA1, IGFBP2, VILL, CYP1B1, SRXN1, ST8SIA6, TMEM252, MTHFD1L, FCMR, MAP10, PTGR1, PGLYRP1, BPGM, CD5, SPTSSB, AOX1, GPR176, PIR, STK25, TTC9,
NR1D1, CD276, SLC1A4, FGFBP1, DNAJB14, CCL20, LBP, GLYCAM1, PRDX6, GSR, ADAT2, SULT1D1P, MMP13, ABCC3, FMO3, NPR3, SLC7A11, ADCYAP1R1, CD300LB, RASSF6, IGLC2, SLC16A12, GSTP1, CDHR4, TFF2,
BACH1, JCHAIN, RNF128, LRAT, OASL, CDHR3, NKG7, REG3G, C5AR1, ARMC3, SLC40A1, GIPC2, SLC16A11, BMPR1B
